Gene list: FOSL1 KO MOUSE GSE43695 CREEDSID GENE 2302
Species: Mus musculus
Database: Enrichr library TF Perturbations Followed by Expression
Study: GSE43695
Set type: genes differentially expressed after knockdown, knockout, mutation or overexpression of the named gene
Resource: http://www.ncbi.nlm.nih.gov/geo/

Up-regulated or higher (200):
Cdh16, Slc5a12, Fgfr4, Tacr1, Muc5ac, Glycam1, Rasgrp3, Tspan12, Slc4a1, Bmpr1b, Slc16a11, Irx2, Klf15, Fam124b, Prmt8, Tppp, Ar, CLCA3P, Aplnr, Ppbp, Adra1a, Cftr, St6galnac3, Lama3, Ppp1r14c,
Tnni3, Rgs13, Lrat, Atp7b, Cd79b, Inmt, Arhgef38, ADGRE4P, Tspan15, Rnf186, Stmn2, Cdh13, Scgb3a1, Limch1, Gstm1, Slco4c1, Myh7, Fmo3, Kcna2, Myl4, Nckap5, Bank1, Pigr, Cadm1, Scgb1c1,
Mcc, Nr3c2, Igfbp6, Nr1d1, Kcnk2, Krt79, Adcy8, Abi3bp, Ablim3, Colq, Ednrb, Bex4, Pla2g2d, Pglyrp1, Myl7, Ms4a1, Glp1r, S100g, Tbata, Tppp3, Slc4a5, Pla2g1b, Tfcp2l1, Scn3a, Vipr2,
Cnksr2, Npw, Cavin2, Tspan18, Olfml2a, Fbxl13, Tmem100, Irs1, Lrp3, Atp6v1c2, Scube2, Tmem132d, Lypd2, Ppil6, Tril, Ociad2, Nav2, Itih5, Slc6a4, Mir568, Colgalt2, Plce1, Fgfr2, Lepr, Lgi3,
Smad9, Fcmr, Gid4, Maob, Ptgfr, Tinag, Cst8, Apln, Rasgrf2, Cxcr5, Ace2, Ldhb, Chad, Cpm, Acoxl, Tstd2, Mamdc2, Faim2, Tmem45b, Alas2, Bmp6, Hykk, Edn3, Cox7a1, Glb1l3,
Igkc, Abca5, Rab6b, Fmo5, Slc19a3, Pon1, Gp2, Sema3a, Cyp1a1, Epm2a, Hmgcs2, Hilpda, Myct1, Tmeff2, Bambi, Slc38a5, Atp6v1b1, Slc38a4, Igfbp3, Tst, Rtkn2, Cytl1, Ltbp4, Nr2f6, Serpinb10,
Itprid1, Reps2, Cdkl5, Ecm2, Cped1, Gmnc, Acss1, Slc10a5, Dpep1, Lrrc26, Rnf144a, Kcnj13, Calcoco1, Pcolce2, Naaladl2, Fabp1, Gria1, Fgf1, Muc5b, Tff2, Rmdn2, Pde8b, Met, Aldh6a1, Mmp15,
Phactr1, Cyp39a1, Tcf21, Nrn1, Aass, Mb, Fibin, Akap5, Itga8, Chrdl1, COX8BP, Dapk2, Ighg3, Vnn3, Bcan, Npr3, Agmo, Itih4, Tbc1d30, Pof1b, Hopx, Thbs3, Tceal1, Ogn, Mme

Down-regulated or lower (302):
Aaas, Ackr1, Ccr9, Ackr3, Adamts4, Adgre1, Adgrg5, Aif1, Angptl4, Ankrd1, Anln, Anxa8, Aoah, Apobec1, Apoc2, Apod, Apoe, Areg, Arg1, Arhgap11a, Asf1b, Atf3, Atp8b1, Aurkb, B4galt5,
B4galt6, Bcl3, Bdkrb1, Bhlhe40, Birc5, Brinp1, Bst2, C1qa, C1qb, C1qc, C3ar1, Ccdc80, Ccl17, Ccl2, Ccl22, Ccl3, Ccl7, Ccl8, Ccn1, Ccn4, Ccna2, Ccnb1, Ccnb2, Ccng1, Ccr1,
Ccr2, Ccr5, Cd109, Cd68, Cd80, Cd86, Cdk1, Cdkn1a, Cemip, Cenpe, Cep55, Cers3, Cfb, Cfp, Ch25h, Chl1, Chrna7, Chsy3, Ckap2, Clca1, Clca2, Clcn5, Cldn4, Clec5a, Col1a1,
Col1a2, Col3a1, Col5a2, Col8a1, Coro2a, Cotl1, Cpxm1, Crct1, Csf2rb, CSF2RBP1, Ctsd, Ctss, Cx3cr1, Cxcl10, Cxcl13, Cxcl14, Cxcl9, Cyp7b1, Cyth4, Dbn1, Dcstamp, Ddias, Ddx60, Dhx58, Disp2,
E2f8, Eda2r, Egr1, Egr2, Eif2ak2, Eln, Emilin1, Emilin2, Enc1, Ereg, F13a1, Fam110d, Fblim1, Fcgr2b, Fcgr4, Fgf2, Fkbp5, Fn1, Folr2, Fscn1, Fst, Fstl1, Gadd45g, Gas2l3, Gas7,
Gatm, Gbp5, Rgs16, Gdf15, Gfpt2, Gjb4, Gla, Gna15, Gpnmb, Gpr176, Gpr35, Gtse1, Hal, Has2, Havcr2, Hcn1, Hexb, Hmox1, Hpgds, Ifi211, Ifi44, Ifi44l, Ifit1, Ifit3, Igf1,
Il1r2, Il1rn, Il2ra, Il6, Inhba, Irf7, Irgm1, Isg15, Itga5, Itgae, Itgam, Kdelr3, Krt18, Lair1, Lama1, Lgals1, Lgals3, Lgals3bp, Lgmn, Lhfpl2, Lif, Lilrb4a, Litaf, Lox, Lrrc25,
Ltbp2, Ly6g6c, Ly86, Mafb, Mastl, Mboat1, Medag, Mest, Mgp, Milr1, Mki67, Mlkl, Mmp12, Mmp13, Mmp14, Mmp19, Mmp3, Mmp8, Ms4a4a, Ms4a7, Msr1, MT2A, Mthfd2, Mx1, Mx2,
Ncapg2, Nek6, Nlgn2, Nnmt, Myc, Npl, Oas2, Oas3, Oasl2, Orm1, Osmr, P2ry6, P4ha3, Pappa, Phlda1, Phlda3, Pi15, Pla1a, Plac8, Plau, Pld4, Plekho2, Plk1, Podn, Polr2k,
Ppa1, Ppp1r13l, Prg4, Prr11, Prrg4, Psrc1, Ptafr, Ptger4, Ptges, Pgf, Rab3il1, Rap2b, Rnf213, Rsad2, Rtp4, S100a14, S100a4, SAA3P, Saa4, Sbno2, Scarb1, Selp, Serpine1, Serpine2, Sesn2,
Sfn, Sfrp1, SGO2, Spp1, Sh3bp2, Sh3pxd2b, Siglec1, Slamf9, Slc11a1, Slc19a2, Gda, Slc29a3, Slc37a2, Slc39a14, Slc4a11, Slc7a5, Lat2, Slc7a8, Snai1, Socs3, Sprr1a, Stat2, Sting1, Syt12, Tap1, Tarm1,
Tbc1d2, Tfpi2, Tgfbi, Tgm1, Thbs1, Timp1, Tlr9, Tm4sf19, Tnc, Tnfrsf10b, Tnfrsf12a, Tnfsf18, Tnfsf9, Tnip3, Tpx2, Trem2, Tspan4, Tubb6, Ube2c, Usp18, Vav1, Vcan, Vsig4, Xaf1, Zbp1,
Zranb3
